Gene list: LJP005 A549 24H-nilotinib-10
Species: Homo sapiens
Database: Enrichr library LINCS L1000 Chem Pert
Set type: genes differentially expressed after treatment with a drug or compound
Resource: https://clue.io/

Up-regulated or higher (164):
PTPRF, IL1B, BIRC3, CXCL6, CXCL8, LAMB3, NR4A2, EGR1, MTSS1, NFKBIA, MT1X, CXCL2, LAMC2, ZC3H12A, CD44, TRAF5, KLF4, MCTP1, MGLL, STC1, MAP3K8, UPP1, ACKR3, S100A2, TRIB3,
PTGS2, PRNP, MT1F, SMURF2, INSIG1, COL13A1, SOX4, PXDN, TCEAL9, GRB10, EGFR, KLF6, PMAIP1, CDC42EP3, TFPI2, CXCL3, HBEGF, PEA15, PTX3, MCL1, PTN, ATF3, CCL20, G0S2, MMP3,
CCN1, IL11, CCL2, MMP1, ASAP2, IGFBP7, EPHA2, MAFF, SNHG32, IER3, FOSL2, GADD45A, GFPT2, PIK3R1, FOSL1, SLC2A6, VEGFA, MT1HL1, CDV3, SERPINE1, IL7R, IL6, PHLDA2, OLFM4, NFE2L3,
IKBKE, P4HA2, NR4A3, PHLDA1, NPC1, PLAUR, CXCL1, SERPINB2, MT1E, TMEM158, SLC39A8, SDC4, SPRY2, F3, PODXL, IL32, RIPK2, PPP1R15A, TIMP1, HLA-B, NAMPT, LIF, IER5, SH2B3, DRAM1,
ICAM1, SAMD4A, CFB, TRIB1, CXCL5, RELB, FADS3, DDAH1, HDAC9, BIRC2, TNFAIP3, NIBAN1, LDLR, AREG, SLC39A14, ARMCX1, CEBPD, ETS1, ISG20, RND3, RGS3, SOD2, UFM1, IL1A, BCL2A1,
TNIP1, EPB41L3, TNFRSF10B, DUSP5, MMP10, PSMB8, TMEFF1, SLC16A3, SELE, MME, ANXA3, TIPARP, PLAU, SERPINA1, EIF5A, JUN, NT5E, FOSB, HLA-C, GLIPR1, FXYD5, EGR2, TNFRSF12A, GPRC5A, LOXL2,
CD55, MT1H, MT2A, INPP1, CH25H, CDCP1, PTPRR, ARMCX3, PLAT, GREM1, CELF2, GEM, SLC43A3, EPHB2

Down-regulated or lower (88):
- ACTA2 (actin alpha 2, smooth muscle)
- AEBP1 (AE binding protein 1)
- AGR2 (anterior gradient 2, protein disulphide isomerase family member)
- AKR1B10 (aldo-keto reductase family 1 member B10)
- AKR1C1 (aldo-keto reductase family 1 member C1)
- AKR1C2 (aldo-keto reductase family 1 member C2)
- AKR1C3 (aldo-keto reductase family 1 member C3)
- ALDH3A1 (aldehyde dehydrogenase 3 family member A1)
- ALDH3A2 (aldehyde dehydrogenase 3 family member A2)
- APOH (apolipoprotein H)
- AQP3 (aquaporin 3 (Gill blood group))
- ATAD2 (ATPase family AAA domain containing 2)
- AURKA (aurora kinase A)
- BGN (biglycan)
- BPHL (biphenyl hydrolase like)
- C5 (complement C5)
- CA2 (carbonic anhydrase 2)
- CCNF (cyclin F)
- CDH1 (cadherin 1)
- CDH11 (cadherin 11)
- CDK1 (cyclin dependent kinase 1)
- CEACAM6 (CEA cell adhesion molecule 6)
- CHEK2 (checkpoint kinase 2)
- CHGB (chromogranin B)
- COL1A1 (collagen type I alpha 1 chain)
- COL3A1 (collagen type III alpha 1 chain)
- COL5A2 (collagen type V alpha 2 chain)
- COL6A3 (collagen type VI alpha 3 chain)
- CP (ceruloplasmin)
- CPS1 (carbamoyl-phosphate synthase 1)
- CRIP1 (cysteine rich protein 1)
- CRLF1 (cytokine receptor like factor 1)
- CTSZ (cathepsin Z)
- CXCL14 (C-X-C motif chemokine ligand 14)
- DCN (decorin)
- DCUN1D4 (defective in cullin neddylation 1 domain containing 4)
- DCXR (dicarbonyl and L-xylulose reductase)
- DSP (desmoplakin)
- EFHD1 (EF-hand domain family member D1)
- EPHX1 (epoxide hydrolase 1)
- FGA (fibrinogen alpha chain)
- FGB (fibrinogen beta chain)
- FGFR3 (fibroblast growth factor receptor 3)
- FGFR4 (fibroblast growth factor receptor 4)
- FGL1 (fibrinogen like 1)
- FHL1 (four and a half LIM domains 1)
- FRY (FRY microtubule binding protein)
- GCLC (glutamate-cysteine ligase catalytic subunit)
- GPX2 (glutathione peroxidase 2)
- GSTA4 (glutathione S-transferase alpha 4)
- H4C3 (H4 clustered histone 3)
- HES1 (hes family bHLH transcription factor 1)
- HGD (homogentisate 1,2-dioxygenase)
- HPGD (15-hydroxyprostaglandin dehydrogenase)
- ID1 (inhibitor of DNA binding 1)
- ID3 (inhibitor of DNA binding 3)
- IFRD2 (interferon related developmental regulator 2)
- IMPA2 (inositol monophosphatase 2)
- LAMP5 (lysosome associated membrane protein 5)
- MGP (matrix Gla protein)
- MTUS1 (microtubule associated scaffold protein 1)
- NDUFV2 (NADH:ubiquinone oxidoreductase core subunit V2)
- NEO1 (neogenin 1)
- NFATC3 (nuclear factor of activated T cells 3)
- NLRP2 (NLR family pyrin domain containing 2)
- NOTCH3 (notch receptor 3)
- NQO1 (NAD(P)H quinone dehydrogenase 1)
- NTS (neurotensin)
- PDCD4 (programmed cell death 4)
- POLD2 (DNA polymerase delta 2, accessory subunit)
- PON3 (paraoxonase 3)
- RAB4A (RAB4A, member RAS oncogene family)
- RAP1GAP (RAP1 GTPase activating protein)
- RBP4 (retinol binding protein 4)
- RHOBTB1 (Rho related BTB domain containing 1)
- S100P (S100 calcium binding protein P)
- SLC16A4 (solute carrier family 16 member 4)
- SLC27A2 (solute carrier family 27 member 2)
- SLC37A4 (solute carrier family 37 member 4)
- SLPI (secretory leukocyte peptidase inhibitor)
- SNAP25 (synaptosome associated protein 25)
- STAT1 (signal transducer and activator of transcription 1)
- TESC (tescalcin)
- TOB1 (transducer of ERBB2, 1)
- TPD52L1 (TPD52 like 1)
- TUBG1 (tubulin gamma 1)
- VAV3 (vav guanine nucleotide exchange factor 3)
- VCAN (versican)
